Gene set: A549 BARASERTIB 100NM 24H
Species: Homo sapiens
Database: Enrichr library Sciplex Drug Perturbation Signatures 2025
Set type: genes differentially expressed after treatment with a drug or compound
Resource: https://jaspar.elixir.no/

Up-regulated or higher (499):
PRKAA1 SYT1 CXCL5 UBE2H DDB1 PARD3 ERBB2 TMSB10 PHF20L1 CACNA2D1 SDC1 CAVIN1 FLNA ANXA4 ELF3 REV3L SYTL2 GLYAT ABTB3 CIAPIN1 OSER1 EVPL MBTPS1 ACTR10 S100A6
UIMC1 RBFOX2 ADRA1B MTCL1 TMEM106B GALM SOD2 CCDC91 ALDH1A1 ZNHIT1 FXYD5 IGFBP4 DHRS3 SUCLG2 PNKD VPS45 NRCAM RSPO3 TP63 KIF3C ACOT7 DRAM1 PTPRJ CST3 PPIA
TRIM66 EVI5 DST PSEN1 IQGAP2 HMOX1 MAGED1 EPHX1 RABEP2 NBPF15 IFT54 MTERF1 RPS4X OSGIN2 ACTN4 ITGAV HHAT NUMB CEACAM19 TGM2 MAST4 CYB5B FBXO22 FMNL2 ROCK2
AKR1E2 MTPAP PCMTD1 ALDH3A1 PLCXD3 TMCC1 SIPA1L3 SFSWAP CPPED1 KRT81 MSI2 SEC61A1 EMC10 HAVCR1 JAK1 SPIDR PLCB1 MEGF9 SCD USP33 ATG9A RPS24 MDM2 UGDH ITPK1
COL26A1 DNMT3A SLC7A11 ZP3 RARRES1 GALC CD59 ACACB ACOT9 RHBDD2 HS2ST1 IDH1 STAT3 DPAGT1 LY6E FDXR XPC CUX1 PAQR5 ADAR POM121C GGT1 TFB1M EIF3K GPR108
CLTC PPFIBP1 SYNC TNS3 RND3 TBCA SLC6A6 ATP6V1A CYB561A3 NT5C2 SESN2 PATJ EIF2S3 AFF1 THSD7A ARMC8 RALA PYGB EIF4G3 ATP5F1E SSR2 NEDD4 YWHAB LITAF UQCRC1
BTBD7 S100A10 EFR3A PDE7B S100A4 AAGAB ZNF609 SQSTM1 RNF13 C1D BORCS5 KTN1 SLFN5 PHACTR2 PKM PPP2R5E PAPPA DLG1 FUNDC2 CFLAR SIL1 EXT1 HNRNPLL PRG2 SPDEF
IDI1 MAGI3 CPAP FAM13B TKT TNFRSF10B PHF20 SHROOM3 RPL37A ASTN2 PGAP1 RBM47 ACSL4 MARK3 SPACA6 ANXA2 PRKAR2A SLC2A6 GTF2I CEP126 XIAP NFAT5 POF1B CDC42 CMIP
TMBIM4 ATP2A2 PSMB4 KRCC1 LPP PSMC4 ARL4C CDC50A THSD4 CTSA STOM CLPTM1 SREBF2 PRSS23 RRP36 NBEA KRT7 PLEKHA8 PERP GCNT2 CHD8 PRKCZ ANK3 ETS2 HM13
PRR13 METTL5 MRPL13 MYDGF ASAP1 CLU TRIML2 CHORDC1 PACSIN2 PCNX2 SNX29 MICAL2 CTSD PSME3IP1 SLC35B2 TNFAIP8 ABCC1 RGS20 TRIM44 AP1S3 ZNF346 DOCK4 CCDC186 RPS19 PDSS2
MEAK7 TTC7A CD99L2 MTA3 ATOSA DSTN ITGB5 ATL2 ECE1 TMPRSS4 POLR2L PPP2CB SETBP1 NSD1 BSG ENO1 SRPK2 GOSR1 NPAS2 ATG7 PHF14 UBAP1 RAB10 FIS1 AKR1C1
SERPINE1 TIMP1 CAPN1 MYCBP2 ZBTB4 SLC5A11 GAPDH VIRMA LIMA1 ARHGAP18 BCL9L CYFIP2 NR2C2 PFN1 PDGFD CADPS2 TRAM1 WASHC4 SCAMP3 CHD6 ZNF675 MFGE8 GTF3C1 PI4KA DYNC1LI2
TPD52L1 MUSK RFX7 TP53I3 PLEKHA1 USP49 PRAG1 MAP1B CAMK1D ABCC2 GALNT10 AKR1C3 EXOC6B TAPBP HECW1 FLNB SPG7 CCND3 SSH2 IBTK ATP2B1 SLC35F3 SH3GLB1 LPIN1 CADM1
TTBK2 MGST1 RBFOX3 BABAM2 TBC1D5 MAP2K1 SLC38A7 RBM6 SFTPA2 PTGR1 ITPKC KRT8 CA12 FBXW7 DEAF1 ZFHX3 SERPINE2 EFNA5 SP100 ZDHHC9 P3H2 BTBD10 RABGAP1 SLC7A5 ERC2
TRIP4 POLH ASCC3 GNAI1 ATP7A HSD17B14 DCDC1 RORA CPEB2 MAP7 KMT2E DDB2 G6PC3 METTL15 CUL4B DERL2 SLC25A24 TNFRSF10A PKD1 MYOF STK38 PTGES2 AGO3 NFATC3 RASSF3
CYB5D2 FAM168A IKBIP UBE2M ZNF169 ATP6V0A1 GALNT1 PANK1 ACER2 PXDN KLC3 TM7SF3 UBR1 ZNF26 ANXA1 DNAAF9 SETD5 UBQLN1 NACC2 SRC IP6K2 GTF2H3 KRT18 VPS8 ETFA
SOS1 GPC6 ZC3H3 KLHL5 C1GALT1 GPR107 CALR AKR1B10 CCNY SLC39A14 CMBL ROBO1 ARL15 GDF15 JUP MATN2 PDS5A LHFPL2 OS9 CEBPD APEX1 CACNB4 CFDP1 LAMC1 STK10
FADS2 EXTL3 KIRREL3 NRIP1 GULP1 STX8 ABCA1 GPR137 SCAF1 VEZT GPX2 HSPG2 GCLM KIF1C ALDH3B1 CLTA CD44 TMED9 LSM14A PCSK1N CD151 PPM1H MVP ITFG1 RRBP1
UBASH3B RUSC2 WDR75 EPB41 ADAM17 LAMP2 PDE4D ZNRF1 LMTK3 BCL2L1 FAM107B GIPC1 MAML2 BAX EHD2 NEBL MAML3 PRKD1 ABCC4 CDPF1 PLEC RPL15 UBL4A INTS7 GON4L
TMBIM6 UBE3A NUCB1 RPS9 INCENP SLC30A9 PPP1R12A TMEM131 CASK RAD51C PCYOX1 ZMYM4 KIAA1549 PPP1R9A HMGCS1 CASP6 POTEF FAM13A SPINT2 CCPG1 DCAKD ATP1B1 SGMS1 PSMD1

Down-regulated or lower (499):
ABCC3, ABR, ACTG1, ACVR1, AHI1, AKAP12, AKAP13, AKT3, ANKIB1, ANKRD26, ANLN, ANP32B, ANXA7, AOPEP, AP3B1, ARHGAP11B, ARHGAP12, ARHGAP26, ARHGAP32, ARHGAP5, ARHGDIA, ARHGEF28, ARID1B, ARPC2, ASAP2,
ASH1L, ASPH, ASPM, ATAD2, ATAD5, ATF7IP, ATRX, BAIAP2L1, BASP1, BBX, BCL11B, BCLAF1, BLM, BPTF, BRAF, BRCA1, BRD4, BRIP1, BTAF1, CACNA1D, CALM1, CCDC138, CCDC57, CCDC88A, CCNYL1,
CDC27, CDC73, CEACAM6, CENPE, CENPF, CENPP, CEP112, CEP350, CHAF1A, CKAP5, CLASP1, CLIP2, CLNS1A, CLOCK, CMC2, CNTN1, COP1, CPLX2, CPT1A, CRIM1, CRTC3, CSGALNACT1, CTBP2, CTDSPL2, CTTN,
CUL3, CYP20A1, CYP24A1, DCBLD2, DDX46, DEK, DENND1A, DENND4C, DGKD, DHDDS, DIAPH1, DIAPH3, DIS3L, DNA2, DNAJC1, DOCK1, DOCK10, DOCK5, DTL, DTNB, DUSP16, DYNC1H1, ECPAS, ECT2, EEF2K,
EHBP1, EIF5, EIF5B, ELF2, ELL2, ELMO1, ELOVL5, EML4, ENOSF1, EPS15, EPS8, ERC1, ERCC6L2, ETF1, EZR, FAF1, FAM177A1, FANCA, FANCC, FANCI, FAT1, FBN2, FBXL20, FBXO11, FBXO17,
FBXO28, FCGBP, FGB, FGG, FHIT, FILIP1, FMN1, FNBP4, FNDC3A, FNDC3B, FOXK1, FOXK2, FOXP1, FRMD3, FTO, G3BP1, GART, GATAD2B, GCLC, GGNBP2, GMPS, GNB5, GOLGA4, GPATCH8, GPCPD1,
GPHN, GPRIN3, GRAMD1B, GSK3B, GSPT1, GSR, GTF2IRD1, H3-3B, HADHB, HAGH, HDAC8, HECTD1, HELLS, HIP1, HJURP, HLTF, HNRNPL, HNRNPU, HNRNPUL1, HSP90AA1, HSP90B1, HSPA5, HSPD1, HUWE1, IARS1,
IARS2, ICE2, IDE, IGF2BP3, IPO9, IQGAP1, ITGA6, ITGB1, JMJD1C, KANSL1, KATNBL1, KCMF1, KIAA0232, KIF13A, KIF14, KIF18B, KIF21A, KIF3B, KLHDC4, KLHL23, KNTC1, KPNB1, KYNU, LAMB1, LARP4B,
LDLR, LGALS12, LGR4, LMBR1, LMNA, LPGAT1, LRBA, LRIF1, LRP5, LUC7L, MAD1L1, MAP2K4, MAP3K2, MAP3K20, MAP3K21, MAP4K4, MAP4K5, MAPKAP1, MCM10, MCM7, MCM8, MCU, MED13, MED29, METTL16,
MFHAS1, MFSD6, MGST3, MIS18BP1, MKI67, MMS22L, MORF4L1, MRPL48, MSH3, MTR, MTUS1, MUC5AC, MUC5B, MYADM, MYO10, MYO18A, MYO19, MYO1E, MYO9A, NAA25, NAP1L1, NBEAL1, NCAPG2, NCOA3, NCOA7,
NCOR2, NEDD9, NEO1, NETO2, NF1, NFE2L2, NFIA, NHSL1, NOP56, NOP58, NR6A1, NRP1, NSMCE2, NT5C3A, NUFIP2, NUP107, NUSAP1, OPHN1, OSBPL10, OSBPL9, P3H4, PABPC1, PACS1, PALLD, PARN,
PARP1, PAWR, PBX1, PBX3, PCCA, PCM1, PDE10A, PDE3A, PDE4B, PDE8A, PDLIM5, PEAK1, PER2, PHIP, PHKA2, PHLPP1, PHLPP2, PIAS1, PIGL, PIKFYVE, PLA2G4A, PLAUR, PLCB4, PLCH1, PLEKHA7,
PM20D1, PMEPA1, PNN, POLK, POLR1A, POLR2A, PPP1R12B, PRC1, PRDX1, PRELID2, PRKCE, PRKDC, PROSER3, PRPF3, PRPF40A, PRRC2C, PSD3, PSMA4, PTK2, PTPN12, PTPRF, PTPRM, QRICH1, QSER1, R3HDM1,
RAB2A, RABL6, RAD51B, RALGAPA1, RANBP17, RANBP2, RAP1B, RARS1, RASAL2, RBBP6, RBL1, RBM25, RBM33, RBM39, REPS1, RHOA, RHOBTB1, RHPN2, RNF115, RNF145, RNPS1, RPL18, RPL5, RPL7A, RPLP1,
RPS16, RPS17, RPS5, RPS6, RPSA, RRM1, RSF1, RSL1D1, RSL24D1, RSRC1, RTN3, S100PBP, SBF2, SCAF11, SCAF8, SCN9A, SEMA3C, SEPTIN6, SESTD1, SET, SFI1, SFXN5, SH3D19, SH3RF1, SHTN1,
SIN3A, SIPA1L1, SKIL, SLC12A2, SLC1A5, SLC20A2, SLC22A23, SLC23A1, SLC25A2, SLC38A2, SLC39A11, SLC3A2, SLTM, SMAD2, SMAD3, SMARCA4, SMARCC1, SMC3, SMC4, SMC5, SMG6, SMURF2, SMYD3, SNAP25, SND1,
SPPL2A, SPRED1, SPTBN1, SREBF1, SREK1, SRRM1, SRRM2, SRSF4, ST6GAL2, STAT5B, STIL, STK24, STRN, SUPT16H, TAF15, TALDO1, TAOK1, TASOR2, TBC1D8, TBL1X, TCF25, TCF7L2, TEAD1, TENT2, TFCP2,
TFPI, THOC2, THRAP3, TJP1, TLK2, TMEM245, TMEM65, TMOD3, TNPO1, TNPO3, TNRC6A, TOM1L1, TOMM40, TOP2A, TP53, TPCN1, TPM3, TPR, TPX2, TRA2A, TRAPPC12, TRAPPC9, TRIM28, TRIO, TRPC4AP,
TRPM7, TTC21B, TTC28, TTC39C, TTF2, TUBD1, UBA2, UBAP2, UBE2R2, UBE2Z, UBE4A, UBR3, UBR5, UBTF, UNC13B, URI1, USP3, USP32, USP36, USP37, USP9X, UTY, VIM, VPS51, VPS54,
VTI1A, WAC, WAPL, WDR12, WDR43, WDR62, WWC1, WWC2, WWOX, WWTR1, XPO1, XPO7, XPR1, XRCC5, YAP1, YME1L1, YWHAZ, ZCCHC7, ZFR, ZNF292, ZNF638, ZNF704, ZNRF3, ZSWIM6
